Gene list: Up-regulated Insoluble Proteins In Cerebellum Of 12 Wk R6/2 Mice PXD004973
Species: Mus musculus
Database: Enrichr library HDSigDB Mouse 2021
Set type: gene signatures collected for Huntington's disease research
Resource: https://www.hdinhd.org/

Genes (32):
Rpl13 Vdac3 Gpd1l Stxbp1 Pkm Flot1 Api5 Hnrnph1 Prdx5 Cfl2 Stxbp2 Atp1a1 Atp6v1a Atp6v1b2 Eno1b Acta1 Ldhb Snrpd1 Slc25a12 Actg2 Acta2 Ank1 Actc1 Rps20 Prdx6
Gfap Eno3 Dbi Tra2a Ckb Ckm Krt18
